# BRD-K06569345_HG-5-88-01_HME1_3_h_1.11_um

Organism: Homo sapiens
Source: Harmonizome dataset LINCS L1000 CMAP Signatures of Differentially Expressed Genes for Small Molecules
Set type: small molecule perturbation
Association: gene-small molecule associations by differential expression of gene following small molecule perturbation
Measurement: gene expression by L1000 assay

Increased expression (78):
- 1060P11.3
- ABHD4 (abhydrolase domain containing 4, N-acyl phospholipase B)
- ACTA2 (actin alpha 2, smooth muscle)
- AKAP12 (A-kinase anchoring protein 12)
- ALDH1A3 (aldehyde dehydrogenase 1 family member A3)
- ANXA1 (annexin A1)
- ATF3 (activating transcription factor 3)
- BCL6 (BCL6 transcription repressor)
- BTG1 (BTG anti-proliferation factor 1)
- BTG2 (BTG anti-proliferation factor 2)
- CAMKK2 (calcium/calmodulin dependent protein kinase kinase 2)
- CDKN1A (cyclin dependent kinase inhibitor 1A)
- CDKN1B (cyclin dependent kinase inhibitor 1B)
- CELF2 (CUGBP Elav-like family member 2)
- CITED2 (Cbp/p300 interacting transactivator with ED-rich tail 2)
- CXCL8 (C-X-C motif chemokine ligand 8)
- CYB561 (cytochrome b561)
- CYP1B1 (cytochrome P450 family 1 subfamily B member 1)
- DAPK1 (death associated protein kinase 1)
- DDIT3 (DNA damage inducible transcript 3)
- DEPP1 (DEPP autophagy regulator 1)
- DUSP1 (dual specificity phosphatase 1)
- DUSP2 (dual specificity phosphatase 2)
- DUSP6 (dual specificity phosphatase 6)
- EGR1 (early growth response 1)
- EGR2 (early growth response 2)
- EREG (epiregulin)
- FOSB (FosB proto-oncogene, AP-1 transcription factor subunit)
- GBP2 (guanylate binding protein 2)
- GDF15 (growth differentiation factor 15)
- GEM (GTP binding protein overexpressed in skeletal muscle)
- GPX3 (glutathione peroxidase 3)
- HES1 (hes family bHLH transcription factor 1)
- ID2 (inhibitor of DNA binding 2)
- IER3 (immediate early response 3)
- IFI44L (interferon induced protein 44 like)
- IFITM1 (interferon induced transmembrane protein 1)
- IRS2 (insulin receptor substrate 2)
- ISG15 (ISG15 ubiquitin like modifier)
- JUNB (JunB proto-oncogene, AP-1 transcription factor subunit)
- KIF14 (kinesin family member 14)
- KLF2 (KLF transcription factor 2)
- KLF6 (KLF transcription factor 6)
- LMO4 (LIM domain only 4)
- MAFB (MAF bZIP transcription factor B)
- MAP3K8 (mitogen-activated protein kinase kinase kinase 8)
- MGP (matrix Gla protein)
- NAMPT (nicotinamide phosphoribosyltransferase)
- NDRG2 (NDRG family member 2)
- NFIL3 (nuclear factor, interleukin 3 regulated)
- NFKBIA (NFKB inhibitor alpha)
- NR4A2 (nuclear receptor subfamily 4 group A member 2)
- NUPR1 (nuclear protein 1, transcriptional regulator)
- PDLIM5 (PDZ and LIM domain 5)
- PIK3R1 (phosphoinositide-3-kinase regulatory subunit 1)
- PPP1R15A (protein phosphatase 1 regulatory subunit 15A)
- PTGS2 (prostaglandin-endoperoxide synthase 2)
- PTN (pleiotrophin)
- RAMP1 (receptor activity modifying protein 1)
- RARRES1 (retinoic acid receptor responder 1)
- RGS2 (regulator of G protein signaling 2)
- RHOB (ras homolog family member B)
- SERPING1 (serpin family G member 1)
- SOD2 (superoxide dismutase 2)
- SOX4 (SRY-box transcription factor 4)
- SPARCL1 (SPARC like 1)
- SPP1 (secreted phosphoprotein 1)
- ST6GALNAC5 (ST6 N-acetylgalactosaminide alpha-2,6-sialyltransferase 5)
- TMEM135 (transmembrane protein 135)
- TMT1A (thiol methyltransferase 1A)
- TNFAIP3 (TNF alpha induced protein 3)
- TREM1 (triggering receptor expressed on myeloid cells 1)
- TSC22D3 (TSC22 domain family member 3)
- VCAM1 (vascular cell adhesion molecule 1)
- WT1 (WT1 transcription factor)
- ZFP36 (ZFP36 zinc finger CCCH-type)
- ZMAT3 (zinc finger matrin-type 3)
- ZNF277 (zinc finger protein 277)

Decreased expression (43):
SLC16A3 PPP1R3C HMGA2 HPGD MAT2A TACSTD2 CCNE2 CD40 CKAP4 DCN EIF5A CXCL9 CXCL14 WFDC1 SCUBE2 FGFR3 CADM1 PDGFC FGFR2 ALB OLFM4 CA2 SERPINA1 DKK3 CCND1
GPRC5A CRIP1 HMG20B CDC25A LAMP3 P3H2 RPS11 HAT1 TGM2 NID1 NEBL PFKFB3 KIFBP PLAT FASTKD5 MAGEA3 ITGA6 HSPA8
